Organism: Homo sapiens
Source: Enrichr library LINCS L1000 Chem Pert
Set type: genes differentially expressed after treatment with a drug or compound
Resource: https://clue.io/

Up-regulated or higher (20):
- ABCG1 (ATP binding cassette subfamily G member 1)
- AKR1C1 (aldo-keto reductase family 1 member C1)
- AP3S2 (adaptor related protein complex 3 subunit sigma 2)
- BABAM2 (BRISC and BRCA1 A complex member 2)
- CDC14A (cell division cycle 14A)
- CDC14B (cell division cycle 14B)
- CDK16 (cyclin dependent kinase 16)
- CLCN7 (Cl-/H+ antiporter 7)
- CREB1 (cAMP responsive element binding protein 1)
- CYP51A1 (cytochrome P450 family 51 subfamily A member 1)
- ECD (ecdysoneless cell cycle regulator)
- ERG (ETS transcription factor ERG)
- FGA (fibrinogen alpha chain)
- GP2 (glycoprotein 2)
- GRID2 (glutamate ionotropic receptor delta type subunit 2)
- NALF2 (NALCN channel auxiliary factor 2)
- NPAS2 (neuronal PAS domain protein 2)
- OXA1L (OXA1L mitochondrial inner membrane insertase)
- TRIM13 (tripartite motif containing 13)
- ZNF839 (zinc finger protein 839)

Down-regulated or lower (20):
ACTB, ALDOC, APMAP, ATP2B1, BSPRY, CD3G, CDC14B, CFAP298, CTTN, DYRK1B, ENPP1, FDFT1, HLA-DRA, ING1, LCN2, MARS1, PIGF, RAC2, TMEM230, ZNF365

Gene set: CPC005 MCF7 6H-gsk-3 inhibitor ii-10.0
